# Gedatolisib

Organism: Homo sapiens
Source: Harmonizome dataset DeepCoverMOA Drug Mechanisms of Action
Set type: drug perturbation
Association: gene-small molecule associations by differential expression of gene following small molecule perturbation
Measurement: protein expression by mass spectrometry

High expression (97):
- C6orf141 (chromosome 6 open reading frame 141)
- APOB (apolipoprotein B)
- SCNN1A (sodium channel epithelial 1 subunit alpha)
- STX1A (syntaxin 1A)
- TMEM59 (transmembrane protein 59)
- ZNF276 (zinc finger protein 276)
- NR4A2 (nuclear receptor subfamily 4 group A member 2)
- LAPTM4A (lysosomal protein transmembrane 4 alpha)
- NBR1 (NBR1 autophagy cargo receptor)
- LRIG2 (leucine rich repeats and immunoglobulin like domains 2)
- LTN1 (listerin E3 ubiquitin protein ligase 1)
- SCD (stearoyl-CoA desaturase)
- FAM219B (family with sequence similarity 219 member B)
- PHF1 (PHD finger protein 1)
- PDCD4 (programmed cell death 4)
- LAMB2 (laminin subunit beta 2)
- SEMA3B (semaphorin 3B)
- PCSK9 (proprotein convertase subtilisin/kexin type 9)
- LAMC2 (laminin subunit gamma 2)
- DNAJB9 (DnaJ heat shock protein family (Hsp40) member B9)
- NCOR1 (nuclear receptor corepressor 1)
- MYO3A (myosin IIIA)
- APOE (apolipoprotein E)
- IRS2 (insulin receptor substrate 2)
- SCG2 (secretogranin II)
- AHNAK2 (AHNAK nucleoprotein 2)
- LAMB3 (laminin subunit beta 3)
- VWDE (von Willebrand factor D and EGF domains)
- PTBP2 (polypyrimidine tract binding protein 2)
- ABHD2 (abhydrolase domain containing 2, acylglycerol lipase)
- ITM2B (integral membrane protein 2B)
- SQLE (squalene epoxidase)
- TMC4 (transmembrane channel like 4)
- NDFIP1 (Nedd4 family interacting protein 1)
- MAP1LC3B2 (microtubule associated protein 1 light chain 3 beta 2)
- MAFF (MAF bZIP transcription factor F)
- LIPH (lipase H)
- TAX1BP1 (Tax1 binding protein 1)
- IGF1R (insulin like growth factor 1 receptor)
- VAMP4 (vesicle associated membrane protein 4)
- GRB7 (growth factor receptor bound protein 7)
- SMG1 (SMG1 nonsense mediated mRNA decay associated PI3K related kinase)
- PTK6 (protein tyrosine kinase 6)
- LRP10 (LDL receptor related protein 10)
- GJB3 (gap junction protein beta 3)
- ULBP1 (UL16 binding protein 1)
- GDF15 (growth differentiation factor 15)
- ANGPTL4 (angiopoietin like 4)
- ITFG2 (integrin alpha FG-GAP repeat containing 2)
- TRIM2 (tripartite motif containing 2)
- SERINC5 (serine incorporator 5)
- PPP1R15A (protein phosphatase 1 regulatory subunit 15A)
- ZC3H6 (zinc finger CCCH-type containing 6)
- CLK1 (CDC like kinase 1)
- LTBP3 (latent transforming growth factor beta binding protein 3)
- LDLR (low density lipoprotein receptor)
- NCOA4 (nuclear receptor coactivator 4)
- ERBB3 (erb-b2 receptor tyrosine kinase 3)
- CD55 (CD55 molecule (Cromer blood group))
- FBXL8 (F-box and leucine rich repeat protein 8)
- UNKL (unk like zinc finger)
- ZNF268 (zinc finger protein 268)
- COQ8A (coenzyme Q8A)
- FHIT (fragile histidine triad diadenosine triphosphatase)
- SERINC1 (serine incorporator 1)
- DUSP4 (dual specificity phosphatase 4)
- PRDM2 (PR/SET domain 2)
- ANKRD36 (ankyrin repeat domain 36)
- FBXL20 (F-box and leucine rich repeat protein 20)
- MSMO1 (methylsterol monooxygenase 1)
- CLK4 (CDC like kinase 4)
- IGFBP6 (insulin like growth factor binding protein 6)
- IFNGR1 (interferon gamma receptor 1)
- ITM2C (integral membrane protein 2C)
- SERPINE1 (serpin family E member 1)
- TSPAN3 (tetraspanin 3)
- RHOB (ras homolog family member B)
- SQSTM1 (sequestosome 1)
- NAXD (NAD(P)HX dehydratase)
- TNFRSF10D (TNF receptor superfamily member 10d)
- CYP24A1 (cytochrome P450 family 24 subfamily A member 1)
- ERN1 (endoplasmic reticulum to nucleus signaling 1)
- MT2A (metallothionein 2A)
- BCOR (BCL6 corepressor)
- MPZL2 (myelin protein zero like 2)
- BTN2A1 (butyrophilin subfamily 2 member A1)
- RNF13 (ring finger protein 13)
- RNF149 (ring finger protein 149)
- HMGCR (3-hydroxy-3-methylglutaryl-CoA reductase)
- CLDND1 (claudin domain containing 1)
- FN1 (fibronectin 1)
- ELF3 (E74 like ETS transcription factor 3)
- EIF4EBP1 (eukaryotic translation initiation factor 4E binding protein 1)
- F5 (coagulation factor V)
- KANK3 (KN motif and ankyrin repeat domains 3)
- MMP14 (matrix metallopeptidase 14)
- CREBZF (CREB/ATF bZIP transcription factor)

Low expression (99):
- ODC1 (ornithine decarboxylase 1)
- ZNF124 (zinc finger protein 124)
- MCM10 (minichromosome maintenance 10 replication initiation factor)
- PCLAF (PCNA clamp associated factor)
- FXN (frataxin)
- CDKN3 (cyclin dependent kinase inhibitor 3)
- RRM2 (ribonucleotide reductase regulatory subunit M2)
- ZNF12 (zinc finger protein 12)
- TYMS (thymidylate synthetase)
- GATA2 (GATA binding protein 2)
- CHAC1 (ChaC glutathione specific gamma-glutamylcyclotransferase 1)
- SKP2 (S-phase kinase associated protein 2)
- CLSPN (claspin)
- CDCA7 (cell division cycle associated 7)
- NES (nestin)
- LRR1 (leucine rich repeat protein 1)
- DONSON (DNA replication fork stabilization factor DONSON)
- SORT1 (sortilin 1)
- PRELID1 (PRELI domain containing 1)
- CDC6 (cell division cycle 6)
- MELK (maternal embryonic leucine zipper kinase)
- FBXO5 (F-box protein 5)
- CDC20 (cell division cycle 20)
- WDR76 (WD repeat domain 76)
- ESCO2 (establishment of sister chromatid cohesion N-acetyltransferase 2)
- TPM2 (tropomyosin 2)
- EXO1 (exonuclease 1)
- OBI1 (ORC ubiquitin ligase 1)
- JPT1 (Jupiter microtubule associated homolog 1)
- MCRIP2 (MAPK regulated corepressor interacting protein 2)
- PLK1 (polo like kinase 1)
- KNSTRN (kinetochore localized astrin (SPAG5) binding protein)
- CUEDC2 (CUE domain containing 2)
- DTL (denticleless E3 ubiquitin protein ligase adapter)
- SLBP (stem-loop histone mRNA binding protein)
- HELLS (helicase, lymphoid specific)
- BUB1 (BUB1 mitotic checkpoint serine/threonine kinase)
- CDC25A (cell division cycle 25A)
- TPGS2 (tubulin polyglutamylase complex subunit 2)
- BAIAP2 (BAR/IMD domain containing adaptor protein 2)
- CCDC14 (coiled-coil domain containing 14)
- GMNN (geminin DNA replication inhibitor)
- ANKRD36C (ankyrin repeat domain 36C)
- RAD54B (RAD54 homolog B)
- SASS6 (SAS-6 centriolar assembly protein)
- ERVMER34-1 (endogenous retrovirus group MER34 member 1, envelope)
- TACC3 (transforming acidic coiled-coil containing protein 3)
- DEPDC1B (DEP domain containing 1B)
- FBRSL1 (fibrosin like 1)
- ZWINT (ZW10 interacting kinetochore protein)
- PSRC1 (proline and serine rich coiled-coil 1)
- IL17RB (interleukin 17 receptor B)
- BRIP1 (BRCA1 interacting DNA helicase 1)
- LRRC45 (leucine rich repeat containing 45)
- PRELID3B (PRELI domain containing 3B)
- CEP72 (centrosomal protein 72)
- DEPDC1 (DEP domain containing 1)
- KNL1 (kinetochore scaffold 1)
- PTTG1 (PTTG1 regulator of sister chromatid separation, securin)
- RMDN2 (regulator of microtubule dynamics 2)
- SPDL1 (spindle apparatus coiled-coil protein 1)
- DBF4 (DBF4-CDC7 kinase regulatory subunit)
- SLF1 (SMC5/6 complex localization factor 1)
- ZNF724 (zinc finger protein 724)
- HAPSTR1 (HUWE1 associated protein modifying stress responses)
- FPGS (folylpolyglutamate synthase)
- UBE2J2 (ubiquitin conjugating enzyme E2 J2)
- BUB1B (BUB1 mitotic checkpoint serine/threonine kinase B)
- DLGAP5 (DLG associated protein 5)
- LIMCH1 (LIM and calponin homology domains 1)
- ANLN (anillin, actin binding protein)
- NET1 (neuroepithelial cell transforming 1)
- GCH1 (GTP cyclohydrolase 1)
- CDC123 (cell division cycle 123)
- CCNA2 (cyclin A2)
- CDC7 (cell division cycle 7)
- ZRANB1 (zinc finger RANBP2-type containing 1)
- ZNF428 (zinc finger protein 428)
- CCND3 (cyclin D3)
- AMD1 (adenosylmethionine decarboxylase 1)
- PDSS1 (decaprenyl diphosphate synthase subunit 1)
- PARPBP (PARP1 binding protein)
- CADPS2 (calcium dependent secretion activator 2)
- LTV1 (LTV1 ribosome biogenesis factor)
- ZNF57 (zinc finger protein 57)
- RPGRIP1L (RPGRIP1 like)
- PLD6 (phospholipase D family member 6)
- NEIL3 (nei like DNA glycosylase 3)
- PPP1R15B (protein phosphatase 1 regulatory subunit 15B)
- ARHGAP19 (Rho GTPase activating protein 19)
- ABCF2 (ATP binding cassette subfamily F member 2)
- PRR11 (proline rich 11)
- TTK (TTK protein kinase)
- ODAD2 (outer dynein arm docking complex subunit 2)
- ZNF267 (zinc finger protein 267)
- SORL1 (sortilin related receptor 1)
- FBXO31 (F-box protein 31)
- UBE2T (ubiquitin conjugating enzyme E2 T)
- ZNF302 (zinc finger protein 302)

Link: https://pubchem.ncbi.nlm.nih.gov/compound/44516953
